# AA-39-ZQ15_0.1uM

Organism: Homo sapiens
Source: Harmonizome dataset NIBR DRUG-seq U2OS MoA Box Gene Expression Profiles
Set type: drug perturbation
Association: gene-drug perturbation associations by differential expression of gene following drug perturbation
Measurement: gene expression by RNA-seq

Dose=0.1uM, Phenylbutyric acid, Histone Deacetylase (HDAC) Inhibitors;Apoptosis Inducers targeting HDAC3 (Novartis, 4775)

Increased expression (2):
- PPDPF (pancreatic progenitor cell differentiation and proliferation factor)
- CDC20 (cell division cycle 20)

Decreased expression (4):
C2orf68, AP5Z1, PKIB, PPP4R3A

Link: https://pubchem.ncbi.nlm.nih.gov/compound/4775
